Organism: Mus musculus
Source: Enrichr library Gene Perturbations from GEO
Set type: genes differentially expressed after knockdown, knockout, mutation or overexpression of the named gene
Resource: http://www.ncbi.nlm.nih.gov/geo/

Up-regulated or higher (66):
Mir302c Lin28b Gkn2 Lin28a Gm14403 Crabp1 Skida1 Foxi3 Trpv3 Olig3 Nhlh1 Fndc3c1 Dnmt3b Crabp2 Greb1 Vmn2r22 Phox2b Nefm Fam111a Mir19b-2 Abcd2 Mir18 Mir219a-2 Mir302b Pim2
Or8k38 LOC102634490 Map7d3 Cenpf Sfrp2 Wnt1 Agtr1a Gja1 Greb1l Rln1 Mir19a Mir302a Mir17hg Vmn2r93 Stfa1 Rspo3 Igdcc3 Prtg Zbtb16 Aspa Slc44a5 Plcg2 Epha7 Mfsd2a Trh
Pax3 Gli3 Mir302d Mir92-1 Mcoln3 Moxd1 Nr6a1 Zfp345 Cenpe Mir363 Insl6 Scgb3a1 Neurod4 Chrna3 Pepf Ptk6

Down-regulated or lower (534):
1700013H16Rik, 1700018B24Rik, 9330132A10Rik, 9330159F19Rik, 9430053O09Rik, Ablim3, Acsm3, Actg2, Actl6b, Adam28, Adap1, Adcy1, Adcy8, Adcyap1r1, Add2, Adgrb2, Adgrb3, Adgrg1, Adgrl3, Agap2, Agr2, AI593442, Ajap1, Akap6, Akr1c14,
Akr1c19, Alcam, Aldh1a7, Aldh1l1, Aldh1l2, Aldoc, Aloxe3, Ank2, Ankfn1, Ankrd1, Anks1b, Anxa10, Apba1, Apc2, Arfgef3, Arhgap20, Arhgef4, Arl14epl, Astn1, Asxl3, Asz1, Atcay, Atp1a3, Atp1b2, Atp2b4,
Atp6v0e2, Atp9a, Atxn1, AW551984, B3galt2, B3gat1, Bcl11a, Bcl3, Bpifb1, Brinp1, C130021I20Rik, Ca10, Cacna1e, Cacna2d3, Cacnb4, Cacng3, Cacng4, Cadm2, Cadm3, Cadps, Caly, Camk2b, Camk2d, Camta1, Cav1,
Cbln1, Cbr2, Ccdc152, Ccdc80, Ccl20, Cd109, Cd200, Cd44, Cdc42ep3, Cdh13, Cdh8, Cdk5r1, Cdo1, Cdr1os, Ceacam1, Celf4, Cfap144, Cfap206, Chl1, Chodl, Ckb, Cldn18, Cltb, Cnih2, Cntn1,
Cntn4, Cntnap5b, Col12a1, Cpe, Csdc2, Csmd1, Cspg5, Ctse, Cym, Cpn1, Cyp2b23, Cyp2f2, Dact1, Dapl1, Dazl, Dcn, Dcx, Disp2, Dlg2, Dlg4, Dner, Dnm1, Dnm3, Dock3, Dok5,
Dpysl3, Dscam, Dtna, Dusp8, Edil3, Efhc2, Efnb3, Ehf, Eif2s3y, Elapor1, Elavl3, Elmod1, Emcn, Eno2, Enpp5, Epha5, Ephx1, Erbb4, Faim2, Fas, Fgb, Fgf12, Fgl2, Foxa1, Frmd3,
Frmpd3, Fry, Fstl5, Gabbr2, Gabra2, Gabra3, Gabrb1, Gabrg1, Gabrg2, Gabrg3, Gad2, Galnt13, Galnt17, Gap43, Gas6, Gcg, Gdap1, Gdap1l1, Gfap, Gfra2, Glra2, Gm15085, Gnal, Gnao1, Gng3,
Gpm6a, Gpm6b, Gpr158, Gria1, Gria2, Gria4, Grin2b, Grin3a, Grm3, Grm5, Grm7, Gsdmc2, Gsdmc3, Gsta1, Gsta5, H19, Hecw1, Hhip, Hid1, Hivep2, Hoxa3, Hoxa5, Hoxa6, Hoxb2, Hoxb3,
Hoxb5, Hoxb6, Hoxb8, Hoxb9, Hoxc4, Hoxc5, Hoxc6, Hoxc8, Hoxd3, Hoxd4, Hpgd, Hs3st5, Id4, Ifi27, Igfbp3, Igfbp5, Igfbp7, Igsf21, Inpp5d, Iqsec3, Islr, Itgb6, Kcna4, Kcnd2, Kcnh7,
Kcnip1, Kcnk9, Kcnma1, Kif1a, Kif21b, Kif26b, Kitl, Krt13, Krt15, Krt19, Krt20, Krt4, Krt5, L1cam, Lamp5, Ldb2, Lgals3bp, Lgals6, Lgr5, Lhfpl3, Lin7a, Lingo2, Lmo3, Lonrf2, Lox,
Lrfn5, Lrp1, Lrrc4c, Lrrc7, Lrrn3, Lrrtm2, Lsamp, Lum, Luzp2, Lxn, Ly6d, Fez1, Mab21l2, Magee1, Magi2, Mal2, Map2, Map6, Ebf3, Mapt, Marchf4, Masp1, Mc4r, Mdga2, Meig1,
Mgat4c, Minar2, Mir100hg, Mir10a, Mir10b, Mir135a-2, Mir137, Mir384, Mir675, Mir9-2, Mllt11, Mmd2, Morc1, Mpped2, Mtss2, Muc1, Muc5ac, Myo16, Myt1l, Naaladl2, Nap1l3, Nap1l5, Napb, Nav3, Ncam1,
Ncam2, Ncan, Ncs1, Ndst3, Necab1, Negr1, Nell2, Neto1, Neto2, Neurod6, Nfia, Nfib, Nkain2, Nlgn3, Nlrp4c, Myc, Nova1, Npas3, Npy, Nr1d1, Nrcam, Nrg3, Nrp1, Nrxn1, Nrxn3,
Nsg1, Nsg2, Ntm, Ntn1, Ntrk2, Ntrk3, Nxph1, Nyap2, Olfm3, Olfml3, Olig1, Olig2, Opcml, P4ha3, Pak3, Pcdh10, Pcdh11x, Pcdha2, Pcdhb16, Pcdhb18, Pcdhb19, Pcdhb2, Pcdhb20, Pcdhb3, Pcdhb6,
Pcdhb7, Pcdhb9, Pclo, Pcp4, Pcp4l1, Pcsk2, Pde4b, Pdgfc, Penk, Pkia, Plac8, Plcb1, Plcl1, Pllp, Plppr1, Plppr3, Plppr4, Plppr5, Pltp, Plxna2, Plxna4, Plxnc1, Pof1b, Postn, Ppargc1a,
Ppfia2, Ppp2r2b, Ppp2r2c, Ppp3ca, Pramel3a, Prelp, Prkar1b, Prkar2b, Prmt1, Psca, Psd2, Ptprd, Ptprz1, Rab3a, Rab3c, Ralyl, Rarb, Rasgef1b, Rassf9, Rbfox1, Rbfox3, Rcan2, Reln, Rgs7, Rit2,
Rnf208, Robo2, Rtl3, Rtn1, Rundc3a, Runx1t1, S100a6, S1pr1, Scg3, Scn1a, Scn2a, Scn3a, Scn3b, Sdc3, Septin3, Septin5, Serpina3m, Serpina3n, Serpinb6b, Serpine2, Sez6, Sez6l2, Sgip1, Shank1, Shc3,
Shh, Shisa6, Shisa7, Shtn1, Skor1, Slc12a5, Slc14a1, Slc16a7, Slc17a6, Slc1a2, Slc1a3, Slc25a18, Slc4a10, Slc6a1, Slc6a11, Slc6a5, Slc6a9, Slc7a11, Slc7a14, Slc8a1, Slc9a7, Slit1, Slitrk1, Slitrk2, Slitrk3,
Snap25, Snap91, Snca, Snhg11, Snord115, Snx32, Sohlh2, Sorbs2, Sparcl1, Sphkap, Spock3, Spon1, Sprr1a, Sprr2a1, Sprr2a2, Sptssb, St8sia2, Stk32a, Stmn4, Stox2, Sv2a, Sv2b, Sv2c, Syn1, Syn2,
Syn3, Syndig1, Syp, Syt1, Syt10, Syt11, Syt4, Tac1, Tacr1, Tafa1, Tanc2, Tcerg1l, Tenm1, Tenm2, Tff1, Tgm2, Thbs2, Thy1, Timp4, Tlcd3b, Tle5, Tm4sf1, Tmem130, Tmem145, Tmem176a,
Tmem176b, Tmem178b, Tmem255a, Tmem35a, Tnik, Trank1, Trgv6, Trim67, Tshz1, Tshz2, Tshz3, Tspyl4, Ttc28, Ttc6, Ttll6, Ttyh1, Tuba3b, Tubb2a, Ube2ql1, Ugt2b34, Unc79, Upk1b, Usp29, Vat1l, Vmn2r87,
Vsig1, Vsnl1, Vstm2a, Vtn, Wfdc2, Xlr5a, Zcchc12, Zcchc18, Zdhhc2

Gene set: Prmt1 KD mouse GSE47214 sample 1707
Study: GSE47214
